Compound: terconazole
Species: Homo sapiens
Database: DSigDB
Evidence: expression signature from Connectivity Map microarrays

Up in HL60 cells (6):
- NEAT1 (nuclear paraspeckle assembly transcript 1)
- NCKAP1L (NCK associated protein 1 like)
- SLC16A3 (solute carrier family 16 member 3)
- HMGCS1 (3-hydroxy-3-methylglutaryl-CoA synthase 1)
- MIR612 (microRNA 612)
- ANP32A (acidic nuclear phosphoprotein 32 family member A)

Up in MCF7 cells (2):
- ZNF652 (zinc finger protein 652)
- HMGCS1 (3-hydroxy-3-methylglutaryl-CoA synthase 1)

Up in PC3 cells (1):
- INSIG1 (insulin induced gene 1)
